# CPC019 HT29 6H-BRD-K55116708-10.0

Organism: Homo sapiens
Source: Enrichr library LINCS L1000 Chem Pert
Set type: genes differentially expressed after treatment with a drug or compound
Resource: https://clue.io/

Up-regulated or higher (22):
COL4A3 ATRX MSH6 DSG2 EHMT1 PTGDR DNAH3 H4C4 HSD17B11 FAM149B1 CA14 CDC14A CYFIP2 CCL5 EDA PTK2B TAF1D DNAJC6 ANKRD49 EPRS1 AP3S2 PHKG2

Down-regulated or lower (18):
ABCC8, ABI2, CPNE3, IL16, ITIH4, KRIT1, L1CAM, NR0B2, PLSCR4, RECK, RFPL2, SLC38A7, SPPL2B, SQLE, TALDO1, TANC2, TBC1D1, USP1
